# Chloramphenicol-1500 mg/kg in CMC-Rat-Kidney-1d

Organism: Rattus norvegicus
Source: Enrichr library DrugMatrix
Set type: genes differentially expressed in rat or human cells and tissues after a compound
Resource: https://ntp.niehs.nih.gov/drugmatrix/

Up-regulated or higher (292):
Abcb6, Acaa1b, Acaa2, Acadl, Acadvl, Acat1, Acp2, Acss2, Add3, Adnp, Adora3, Adtrp, Akr1a1, Akr7a3, Alas2, Alkbh3, Ankmy2, Ankrd13c, Ankrd37, Apcs, Apoc1, Apoe, Atp2b1, Atp5f1a, Atp5f1c,
Atp5mc3, Atp5mf, Atp6v0b, Atp6v1f, Atrnl1, B3galnt1, B3GNT1, Banf1, Bdh2, Bnip3l, Bud31, C5h1orf210, C7h8orf82, Calml4, Ccl6, Cd74, Cdhr5, Cfap20, Chchd3, Chdh, Churc1, Cic, Cisd3, Clk4, Clta,
Comtd1, Cope, Cops6, Cox19, Cpt1a, Cryab, Cryz, Cstb, Ctsf, Ctsl, Cul3, Cyp2c6, Cyp2e1, Decr1, Diaph1, Dlc1, Dnajc15, Dnpep, Dpp7, Dusp11, Dyrk2, Eef1b2, Eef2, Ehhadh, Eif3g,
Eif5, Elovl1, Emc10, Ephx2, Erlin1, Etfb, Ets2, Exosc5, Ezr, Fahd2a, Fbxo22, Fbxw5, Fcgrt, Fgf9, Fibp, Fos, Fuca1, Fuom, Fxyd2, Gars1, Gbe1, Gchfr, Gclc, Glod5, Gnmt,
Gpm6a, Gpx2, Gpx3, Gsta2, Gstm1, Gstp1, Gstt3, Haao, Hadh, Hdip1, Hexa, Hmga2, Hsd17b10, Hspa8, Hypk, Ibsp, Id2, Igfbp5, Ikzf5, Inhbe, Irf7, Kcna2, Khk, Kifap3, Kmo,
Kmt2b, L3mbtl2, Lage3, Lamtor2, Laptm4b, Larp4b, LOC103690178, LOC690109, Lrpprc, Lsm14a, Ltap1, Mcrip2, Med1, Memo1, Mfn2, Mgst1, Mif, Mmp2, Mmp9, Mpp1, Mrpl15, Mrpl16, Mrpl28, Mrpl30, Mrpl41,
Mrpl45, Mrps23, Mrps25, Mrps33, Mrps35, Mrps5, Mrps7, Msl2, Msrb1, Mtdh, Mtx2, Mxd4, Nap1l1, Naxd, Ncoa1, Ndufa5, Ndufb8, Ndufs2, Ndufs6, Ndufs7, Ndufv2, Nfib, Nlgn2, Nme2, Nr1h4,
Nr2f2, Nsmaf, Oplah, Osgin1, Pabir1, Pacc1, Palm2akap2, Park7, Pbld1, Pcbp4, Pck1, Pecr, Pfdn1, Pgcka1, Plpp2, Pmpca, Pnpla2, Popdc2, Ppcs, Ppp1r1a, Prph, Psenen, Psma5, Psmb4, Psmb7,
Psmc2, Psmd4, Psme1, Ptcd3, Ptpa, Pts, Pxmp4, Pyroxd2, Rab17, Rab5if, Ran, Rbbp6, Rbbp7, Rbis, Rbp1, Retsat, RGD1564906, Rnaset2, Rpl23, Rpl32, Rpl35a, Rpp14, Rps10, Rps11, Rps15,
Rps20, Rps5, Rps6, Rps8, Rsrc2, Rufy1, S100a16, Sars1, Sdf4, Secisbp2l, Selenoh, Sert1, Sertad1, Slc15a1, Slc17a5, Slc25a25, Slc7a12, Smad5, Sod1, Sod2, Son, Sptlc1, Src, St3gal6, Stn1,
Sult1e1, Tacr1, Tagln2, Tarbp2, Tbca, Tgoln2, Thap3, Timm10, Timm8a1, Tmem116, Tmem134, Tmem147, Tmem150a, Tmem204, Tmem205, Tmem252, Trappc1, Trappc2, Trappc2l, Trappc5, Tsc22d4, Tst, Ttc1, Tubb4b, Txn1,
Uap1l1, Ube2z, Ubl3, Ugdh, Umod, Uqcc2, Uqcrh, Urod, Use1, Vdac3, Vegfa, Vps51, Washc3, Xpo1, Yipf1, Zfand6, Zfp36l1

Down-regulated or lower (308):
Osbpl9, Hnmt, Aifm1, Pgam1, Chpt1, Slc27a2, Bri3, Hnrnpa1, Atp5po, Ccn2, Ccdc17, Tsc22d1, Tmem14c, Cdh1, Lactb2, Prkar2a, G6pc1, RGD1561181, Echs1, Ilk, Coa5, Rfk, Smpd1, Tpt1, Gfm1,
Rps17, Snw1, Col4a1, Rpsa, Fth1, Atad1, Uqcrc2, Puf60, Pdk2, Wbp2, Slc6a8, Picalm, Hspe1, Pgrmc1, Gdi2, Myh9, Slc37a4, Srsf5, Papolb, Rab11a, Zfp354a, Slc22a12, RT1-Da, Kiaa1191, Cwc27,
Sc5d, Anxa5, Rpl6, Sptbn1, Tmlhe, Atp6v1a, Aldh3a2, Rraga, Fh, Anxa1, Ccni, Ctnnbl1, Macroh2a1, Chd1l, Psmb3, Ctsh, Ndufb10, Sult1c2a, Copz1, Smco4, Ndrg1, Cpq, Cltrn, Ces1c, Ddc,
Gemin6, Bkgd, Itgb1, Gatm, Aadat, Ppp2r1b, Dusp7, Thnsl2, Msmo1, Rack1, Slc19a1, Rpl10a, Vps29, Hprt1, Rnpep, Plekhb2, Sephs1, LOC120101643, Adi1, Bsg, Rmnd5a, Clk2, Cycs, Tmem50b, Insig2,
Ncbp1, Sdhd, Nit2, Slc38a2, Ap3m1, Sparcl1, Acadm, Arid2, Rpl39, Bpnt1, Mtch2, Acox1, Tceal9, Glul, Agxt2, Calm3, Calm2, Atp5pb, Ubqln1, Tm9sf2, Rpl10, Igfbp3, Rnf5, Acsl3, Micos10,
Kdelr1, Npm1, Bzw1, Hadhb, Pah, Aspa, Psma1, Tagln, Slc25a10, Copa, Fbp1, Hao2, Sub1, Csrp1, Ntmt1, Ostf1, Psph, Tmbim6, Degs1, Ptger3, Ccdc47, Tubb5, Mrpl18, Krt7, Enpep,
Ethe1, Ybx1, Dmgdh, Suclg1, Slc66a2, Cyb5b, Hsd11b2, Galnt11, Hspa5, Pon2, Lrp2, Fmo3, Abhd14b, H1f0, Fbln5, Gclm, Acta2, Arf4, Tns1, Cpeb4, Fbxw11, Ppp1cc, Gamt, Dstn, Stmn1,
Slc7a7, Selenbp1, Ppp1cb, Cela1, C1qbp, Dhtkd1, Bckdk, Comt, Hipk1, Nherf1, LOC302085, Cfl1, Cyb5a, Adss2, Cox5a, Eif5b-ps1, Srsf11, Dynll1, Gnpnat1, Itm2c, Spcs3, Hsbp1, Nedd8, Eif2s1, Acsm2,
Ivns1abp, Spp1, Defb1, Atp1b3, Uso1, Tff3, Plac8, Tpm4, Dus1l, S100a1, Atp6ap2, Pawr, Nudt4, Etnk1, Pnrc2, Btf3, Atp1b1, Hnrnpf, Bckdhb, Nrep, Nlrp6, Selenop, Cdkn2c, Plau, P4hb,
Sesn1, Ndufa3, Ywhah, Isyna1, Trir, Manf, Rps3a, Ppp2ca, Anp32e, Pcca, Pdia3, Atp5mc2, Sparc, Ctbp1, Septin2, Dio1, Slc4a4, Nup153, Cd63, Vdac2, Serp1, Ctsd, Copb2, Cubn, Akr1b1,
S100a4, Rhoa, Tpcn1, Cp, Mpc1, Dpp4, Pgk1, Crtap, Vrk3, Slc3a1, Furin, Lrpap1, Cyp4a8, Slc25a3, Rida, Pccb, Cth, Pnp, Epcam, Ldha, Nek7, Igsf11, Tram1, Cmpk1, Prpf6,
Nedd4, Snx3, Ak3, Hibadh, Guk1, Tcp1, Mrfap1, Tmed2, Sdcbp, Hoga1, Fahd1, Anpep, Lamp2, Ndufb7, RGD1565889, Swi5, Rheb, Dek, Lamp1, Atp6v1c1, Dlat, Sec11a, Nit1, Gnb1, Calb1,
Agrn, Tuba1b, HIST1H4B, Egf, Slco1a1, Canx, Mgat4b, Rab5a
